# Medroxyprogesterone acetate_LoVo

Organism: Homo sapiens
Source: Harmonizome dataset Tahoe Therapeutics Tahoe 100M Perturbation Atlas
Set type: drug perturbation
Association: gene-drug perturbation associations by differential expression of gene following drug perturbation
Measurement: gene expression by RNA-seq

Medroxyprogesterone acetate perturbation in LoVo cell line (Tahoe Therapeutics)

Increased expression (100):
- RPLP1 (ribosomal protein lateral stalk subunit P1)
- GAPDH (glyceraldehyde-3-phosphate dehydrogenase)
- CD55 (CD55 molecule (Cromer blood group))
- EEF1G (eukaryotic translation elongation factor 1 gamma)
- PKM (pyruvate kinase M1/2)
- RPLP0 (ribosomal protein lateral stalk subunit P0)
- PELI1 (pellino E3 ubiquitin protein ligase 1)
- FLNB (filamin B)
- RPL4 (ribosomal protein L4)
- LOC112694756 (uncharaterized LOC112694756)
- TMSB10 (thymosin beta 10)
- PGK1 (phosphoglycerate kinase 1)
- LDHA (lactate dehydrogenase A)
- CEACAM5 (CEA cell adhesion molecule 5)
- GPRC5A (G protein-coupled receptor class C group 5 member A)
- ANXA2 (annexin A2)
- PTMA (prothymosin alpha)
- PITPNC1 (phosphatidylinositol transfer protein cytoplasmic 1)
- HSPD1 (heat shock protein family D (Hsp60) member 1)
- THSD4 (thrombospondin type 1 domain containing 4)
- ITGB4 (integrin subunit beta 4)
- FTH1 (ferritin heavy chain 1)
- RACK1 (receptor for activated C kinase 1)
- ACTG1 (actin gamma 1)
- PABPC1 (poly(A) binding protein cytoplasmic 1)
- KLF6 (KLF transcription factor 6)
- UBE2H (ubiquitin conjugating enzyme E2 H)
- RPL35A (ribosomal protein L35a)
- EEF2 (eukaryotic translation elongation factor 2)
- F3 (coagulation factor III, tissue factor)
- MYO1E (myosin IE)
- PHLDA1 (pleckstrin homology like domain family A member 1)
- SERPINB5 (serpin family B member 5)
- BAIAP2L1 (BAR/IMD domain containing adaptor protein 2 like 1)
- PALLD (palladin, cytoskeletal associated protein)
- HSPA5 (heat shock protein family A (Hsp70) member 5)
- APP (amyloid beta precursor protein)
- KRT8 (keratin 8)
- KRT18 (keratin 18)
- CUX1 (cut like homeobox 1)
- AHNAK (AHNAK nucleoprotein)
- PYGB (glycogen phosphorylase B)
- TBC1D8 (TBC1 domain family member 8)
- RPL34 (ribosomal protein L34)
- H1-0 (H1.0 linker histone)
- TUBB (tubulin beta class I)
- EPHA2 (EPH receptor A2)
- RPL27A (ribosomal protein L27a)
- RPL30 (ribosomal protein L30)
- SEMA4B (semaphorin 4B)
- TPM4 (tropomyosin 4)
- ARF1 (ARF GTPase 1)
- RPL39 (ribosomal protein L39)
- LARP1 (La ribonucleoprotein 1, translational regulator)
- PDIA3 (protein disulfide isomerase family A member 3)
- GNPDA1 (glucosamine-6-phosphate deaminase 1)
- ESYT2 (extended synaptotagmin 2)
- EGR1 (early growth response 1)
- LGR5 (leucine rich repeat containing G protein-coupled receptor 5)
- PRSS3 (serine protease 3)
- CALR (calreticulin)
- RPS16 (ribosomal protein S16)
- ERO1A (endoplasmic reticulum oxidoreductase 1 alpha)
- RPL13A (ribosomal protein L13a)
- ATP10B (ATPase phospholipid transporting 10B (putative))
- CEACAM6 (CEA cell adhesion molecule 6)
- ARHGEF18 (Rho/Rac guanine nucleotide exchange factor 18)
- DNM2 (dynamin 2)
- KRT19 (keratin 19)
- NPEPPS (aminopeptidase puromycin sensitive)
- PCBP1 (poly(rC) binding protein 1)
- VDAC1 (voltage dependent anion channel 1)
- ABCC3 (ATP binding cassette subfamily C member 3)
- HMGA1 (high mobility group AT-hook 1)
- RPS4X (ribosomal protein S4 X-linked)
- MYC (MYC proto-oncogene, bHLH transcription factor)
- RREB1 (ras responsive element binding protein 1)
- UBE2R2 (ubiquitin conjugating enzyme E2 R2)
- ST13 (ST13 Hsp70 interacting protein)
- NRN1 (neuritin 1)
- HSPA8 (heat shock protein family A (Hsp70) member 8)
- PPP2R2A (protein phosphatase 2 regulatory subunit Balpha)
- ARPC5 (actin related protein 2/3 complex subunit 5)
- MPRIP (myosin phosphatase Rho interacting protein)
- RPS20 (ribosomal protein S20)
- CD164 (CD164 molecule)
- OXSR1 (oxidative stress responsive kinase 1)
- NCOR2 (nuclear receptor corepressor 2)
- TC2N (tandem C2 domains, nuclear)
- ENO1 (enolase 1)
- DSG2 (desmoglein 2)
- RPL8 (ribosomal protein L8)
- SOX9 (SRY-box transcription factor 9)
- ARPC2 (actin related protein 2/3 complex subunit 2)
- RPS6KA5 (ribosomal protein S6 kinase A5)
- BCL2L1 (BCL2 like 1)
- NIBAN2 (niban apoptosis regulator 2)
- GNAS (GNAS complex locus)
- TMEM123 (transmembrane protein 123)
- CYP2S1 (cytochrome P450 family 2 subfamily S member 1)

Decreased expression (100):
MDM2, PDE4D, NPM1, RPS2, RPL9, GOLGA4, AKAP9, ATXN1, ZSWIM6, LMO7, PPFIBP1, TXNRD1, ITPRID2, EXT1, HNRNPH1, GFPT1, GMDS, DSCAM, GCNT3, RPS23, RPL3, STAT1, ASPH, GOLGB1, PCBP2,
HSP90B1, RIGI, RPS13, MYO6, HLA-B, HNRNPA2B1, RAD51B, TRIM2, AREG, ZC3HAV1, FNDC3B, ZFAND3, SQSTM1, CSNK1A1, PRELID2, SETD5, TMTC2, INTS6, RNF145, CCSER1, BTBD9, ANKRD11, RPL21, MON2, TTC3,
LUC7L3, RFX3, ASCC3, ZFC3H1, RBM39, VMP1, ITGA6, SIPA1L1, HSPA9, CCPG1, RPL36, NKTR, RPS19, SOS1, COG5, ARHGEF12, TNFRSF10B, WARS1, CADPS2, ARHGAP29, HNRNPA1, TTC17, COG6, TMF1, ZNF638,
EREG, RABGEF1, PARP14, DSPP, DDX60L, MX1, PDLIM5, PRAG1, USP53, NEBL, UACA, EPB41L2, ARHGAP26, PGM3, CXADR, SFPQ, KMT2C, PTEN, UTRN, MX2, AP3B1, ATP2B1, PSAT1, RNF213, ANKHD1
